# Anaylsis Down-Regulation Ews-Fli1 Fusion GSE53066 1

Organism: Homo sapiens
Source: Enrichr library RNAseq Automatic GEO Signatures Human
Set type: genes differentially expressed between conditions of a GEO RNA-seq study

Up-regulated or higher (249):
ABCG2, ABLIM3, ACSL5, ACSM4, ADAM19, ADCY6, ADORA2B, AHNAK2, AIF1L, AKR1B1, ANK1, APLN, APOLD1, ARF4, ARHGEF10L, ARL9, ARMCX6, ARNT2, ARSB, ATOH8, ATP1B3, BCAR1, BGN, BHLHE40, BMERB1,
BMP1, BMS1P10, BNC1, C10orf55, C1orf198, CABLES1, CALHM2, CAPN5, CAPZB, CARD10, CATSPER1, CAVIN1, CCL2, CD163L1, CD274, CD44, CD63, CD82, CDH13, CDH2, CDK2AP1, CDR2L, CFAP184, CHPF, CHPF2,
CHST11, CHST2, CKAP4, CMTM7, CMTM8, COL18A1, COL1A1, COL4A1, COL4A2, CSF1, CTIF, DAP, DENND2A, DNAJC25, DPYSL4, DSTN, DUSP7, ECE1, EFNA5, EHD1, EHD2, EHD3, ENG, ETS1, EVA1A,
EVA1B, FAM20C, FAM43A, FAM89B, FBLIM1, FKBP1C, FOSL2, FOXD1, FRMD8, FSTL1, GAD1, GALNT10, GALNT16, GAP43, GNG12, GPC1, HDAC7, HIVEP2, HMCN2, IER3, IER3IP1, IGFBP6, IL13RA1, IL31RA, ILK,
ITGA5, ITGB5, KCTD12, KIAA1549, KIAA1549L, L1CAM, LAMP1, LDLRAD3, LDLRAD4, LIMS2, LOX, LOXL2, LOXL4, LRP12, MAPRE2, MARCKS, MEX3C, MGAT5, MICAL2, MMP2, MOCS2, MPP4, MRPS6, MSRB3, MTCL1,
MTSS2, MYL6, NBL1, NCDN, NCK2, NDST1, NECTIN1, NES, NFIX, NINJ1, NKX1-2, NKX3-1, NLRP1, NR2F1, NT5E, NUAK1, OAF, OAT, OSBP2, OSBPL10, P2RX6, P3H1, P4HB, PALM2AKAP2, PARP12,
PARVA, PBX3, PDLIM4, PHACTR2, PHETA1, PHLDA1, PINK1, PITPNM2, PLAU, PLVAP, PLXNA2, PLXND1, PMEPA1, PMP22, POFUT2, POGLUT2, POPDC1, PPIB, PPIC, PPM1J, PPP1R18, PRAF2, PRDX4, PRKCE, PRR5L,
PXDC1, QSOX1, RAB31, RAET1G, RAP1GAP2, RCAN1, RFLNB, RFTN1, RHOC, RIN3, RNF7, RPN1, RPS3AP6, RRBP1, S100A13, S100A16, SCARA3, SCARF2, SDC1, SEC14L2, SEC61A1, SFXN3, SH3TC2, SHC1, SIGLEC15,
SIPA1, SLC22A4, SLC35E4, SLC39A7, SLC67A1-AS, SMCO4, SND1, SNX33, SOAT2, SOCS3, SORBS3, SPARC, SPATS2L, SPRY2, SPSB4, SRPRB, SRPX, SRPX2, SSR2, SUGT1P1, SYNM, TAGLN, TAGLN2, TBX1, TGFB1I1,
THBS2, TIMP2, TMED9, TPD52L2, TPGS2, TPM1, TRAM2, TRIM16, TRIM62, TRNP1, TRPC4AP, TSHZ1, TXNDC5, UBTD1, UPP1, UST, VDR, VGLL4, WTIP, ZBTB45P2, ZBTB46, ZDHHC9, ZFP36L2, ZYX

Down-regulated or lower (250):
AADACL4, ABAT, ABCA13, ABCA5, ABCG1, AC007325.2, AC092162.2, AC096949.1, ACP3, ADGRB3, ADGRG2, ADM2, ADRA2C, AIFM2, AK7, AKR1C1, AKR1C3, AL022397.1, ALG1L1P, AMBN, AMER2, AMN, AMN1, ANKRD29, ANO5,
AP1G2, APELA, ARHGAP4, ARHGEF39, ARL6IP1P1, ATF5, AZGP1, BARX1, BCAM, BEX2, BMP15, BTBD17, C19orf81, C6, C7, CABP1, CACNA2D4, CACNB2, CACNG5, CAMK1G, CARMIL3, CCDC136, CCNB3, CDH10, CDH12,
CDK5RAP2, CDKL2, CELF5, CERS4, CES3, CFAP95, CHAT, CLCN5, CLCNKB, CLDN7, CLEC18B, CLGN, CLUL1, CNTN4, CNTN5, COLGALT2, CRIP3, CSPG5, CSTA, CTB-50L17.14, CTCFL, CTH, CYP2R1, CYRIA, D2HGDH,
DAW1, DGKK, ECHDC2, EPC1, EPPK1, ERBB4, ESRRB, ETNPPL, EXOC6B, FAM110C, FCGBP, FGF13, FKBP9P1, FOXD3, FTCDNL1, FUCA1P1, GABRA4, GAL3ST2, GARIN1B, GLCE, GLS2, GPR142, GPR174, GRIK5, GRIP2,
GRM2, GSTM3P1, HCAR2, HCAR3, HCG22, HID1, HOMER2P1, ICAM4, IFNLR1, IGSF10, IPO5, ITGA2B, ITGB2, ITPR3, IVNS1ABP, KCNA2, KCNC3, KCNH5, KCNJ4, KCNS3, KL, KRT17P4, LARGE2, LINC03040, LRFN5,
LRRC10B, MFAP3L, MIOX, MLC1, MLXIPL, MTNR1A, MUC7, MYEF2, MYORG, NDNF, NEBL, NECAB1, NIPA1, NMNAT3, NOS1AP, NOXA1, NPY, NPY1R, NPY5R, NR4A3, NRDC, NSUN7, NUDT7, NWD1, OR4E1,
OTX2, P2RX1, PAIP2B, PAPPA, PAQR5, PARM1, PARP4P2, PATJ, PAX7, PDE1A, PDE6B, PECR, PELI2, PLA2G4A, PLCXD3, PLEKHA7, PLIN4, PLIN5, PNMA3, POU2AF3, POU3F2, PPM1E, PPP1R1A, PRAME, PREX1,
PRKCG, PRODH, PRSS35, RAB3IP, RASAL3, RAX, RBP1, RCOR1, REEP6, RIPPLY3, RP11-1094M14.8, RP11-369K16.1, RP11-641A6.8, RPL4P1, RRAGD, SCN4A, SCNN1B, SCNN1G, SEL1L3, SERPINB13, SEZ6L, SHANK1, SHC2, SLC16A11, SLC26A2,
SLC26A7, SLC34A2, SLC35F3, SLC6A21P, SLC7A2, SLC7A3, SMIM10L2A, SPATA18, SPATA8, SPHKAP, SSTR1, STAC3, STXBP2, SV2B, SV2C, SYT14, TAC3, TCERG1L, TEC, TEX15, TM6SF1, TMEM169, TMEM176A, TMEM59L, TNFSF13B,
TP63, TRAV1-2, TRAV2, TRAV3, TRAV39, TRAV4, TRAV6, TSPOAP1, TTLL6, TUBB4A, TUBBP6, TXNIP, TYSND1, USP44, VEGFA, VMO1, VSIG2, VWA5A, WDR17, XG, ZFP3, ZIC3, ZMAT4, ZNF204P, ZNF311

Study: GSE53066
